Organism: Homo sapiens
Source: Harmonizome dataset LINCS L1000 CMAP Signatures of Differentially Expressed Genes for Small Molecules
Set type: small molecule perturbation
Association: gene-small molecule associations by differential expression of gene following small molecule perturbation
Measurement: gene expression by L1000 assay

Increased expression (180):
1060P11.3, ABHD4, AKR1C1, AKR1C2, ALAS1, ALDH1A2, AQP1, ARL4C, ARMCX1, ASNS, ASS1, ATF3, AZGP1, BEX4, BLVRB, BRD4, BTG2, BTG3, C1orf54, C5AR1, CA1, CA2, CD24, CD2AP, CD55,
CD86, CDKN1A, CHI3L1, CHST15, CITED2, CLIC2, COL8A2, CPE, CRABP2, CTNND1, CTNS, CXCR4, CYB5R1, DCN, DDIT3, DEFA4, DENND1B, DEPP1, DIPK1A, DNAJA3, DNAJB1, DNAJB9, DNMT3A, DOK5, DPP4,
DSE, DST, DUSP1, EIF2AK3, ELF4, EPHX1, EXT1, FAM117A, FGFR1, FHOD3, FILIP1L, FMOD, FOLR1, FTH1, FUT1, GABPB1, GADD45A, GAL, GCLM, GEM, GFPT1, GJA1, GLA, GLRX, GMPR,
GRB7, H2AZ2, HBB, HBD, HERPUD1, HMOX1, HSPA13, HSPA6, HSPB8, HSPH1, IFNAR1, IFNGR1, IFRD1, IPO13, JAG1, JUN, JUP, KCTD12, LARP6, LGALS8, LPAR6, LRP10, LRP12, LTB, LTF,
MAN1A1, MAN2B1, ME1, MEIS2, MEST, MIR22HG, MME, MMP1, MOSPD1, MPPED2, MSMB, MX1, MYO1D, NCF2, NEFH, NIBAN1, NPC1, NXN, ODC1, OGN, ORC1, OSER1, PDPN, PEG10, PEG3,
PIK3CA, PLA2G4A, PLEKHM1, PLEKHO1, PMM2, PPP1R15A, PPP2R3A, PRG2, PRRC2C, PTN, RFTN1, RGCC, RGS2, RIOK3, RUBCNL, S100A8, S100A9, SAT1, SCGB1D2, SCGB2A1, SCNN1A, SCPEP1, SERPINA1, SFRP4, SHB,
SLC7A11, SLC7A7, SOCS2, SOD2, SPP1, SQSTM1, SRGN, SSPN, STAM, SUPV3L1, TCEAL9, TCF4, TESK1, TLR7, TNFSF10, TREM2, TRIB3, TTC39A, TUBA4A, TXNRD1, UBXN4, UCHL1, UCP2, UFD1, WT1,
XIST, YPEL5, ZC3H12A, ZFP36, ZFP36L2

Decreased expression (236):
NREP, SELL, GNG12, RPS11, TSPAN13, ERBB3, PCDH9, VCAN, ARL6IP5, CDH19, DKK1, MAGEA12, SUCLG2, LYSET, PIMREG, S100A10, AURKB, ALDH1A3, SOX10, KIF2C, PBK, TYMS, ECI2, BCHE, EIF5A,
ACAT1, LAMB1, MSRB2, NNT, KRT7, LGALS1, JADE2, PRR7, PURA, TFAP2B, CENPF, ALCAM, NFIB, RHOBTB3, CCNF, PHLDA1, NUCKS1, COL4A1, RBPMS, S100B, KIF20A, ETV1, BUB3, KANK2, STOM,
NIPSNAP1, SPARC, CDH2, SMAD3, IL1RAP, MXRA7, H2AC25, IRS2, SLC1A1, ITGB5, LANCL1, BIRC5, SPOCK1, B3GNT1, GTF2H5, CDKN3, TASOR, TSPAN3, DAG1, IGFBP3, ARL6IP1, AURKA, PON2, CCDC85B, PRAF2,
PRPF4, RRAGA, DLGAP5, LYPLA1, MARCKSL1, EDNRB, NNMT, NTM, POLE2, COL9A3, AKAP7, RARRES1, UBE2S, TNC, QDPR, PRKCZ, TMEM14A, NDN, TPX2, GPSM2, ABHD2, PRKCB, ABAT, MAGEA3, MIA,
ZCCHC24, XYLT1, MAGEA6, ZC3H4, AP2B1, TAF15, ELOVL6, UBE2C, APOBEC3B, PDLIM2, SFRP1, PPP3CA, PTTG1, CHEK2, CSGALNACT1, COA3, DNPH1, MKI67, CRIP2, PRKCA, CEMIP2, STMN1, IMPDH2, SRPX, PLAC8,
RPS4Y1, IGFBP7, CTSC, LAMC1, IGFBP1, TP53, TMEM47, TPM1, EPHA3, NCBP2, IFITM3, PXMP2, DCPS, PLAT, MOK, MAGEC2, CDCA4, GALE, ARPC1B, JPT1, SLC39A4, ADD3, SERPINE2, TRIOBP, CPS1,
CCNB2, CIRBP, ICAM3, RPL37A, TSPAN4, SEPTIN8, HLA-DPB1, SERPINA3, ADGRG6, CARHSP1, F12, SYNM, ICMT, SLC4A4, IFITM2, GSTM3, FSTL1, LAGE3, NBN, CSRP1, GTSE1, ACP6, ANXA6, OXLD1, ACOT7,
SLC26A2, H2AX, PSPH, SLC37A4, INHBA, CXCL1, GAS7, KIF18B, HOXC6, CYBA, CIT, SCAND1, TM4SF1, ACTN1, PLK1, H1-0, HMMR, HMGA2, SORD, HLTF, CEP55, TACC3, MAP2K6, CHRDL1, CDK1,
HADH, MAGEA5P, CPNE1, CDC42, PGM1, GSTT1, CNP, HLA-DRA, DECR1, ETFB, FZD7, CST3, MAGEA1, TOP2A, CDCA3, PRSS23, DCXR, NME4, CCND1, SRC, CENPA, COL4A2, SERPINB6, CDC25B, PLP1,
UPK1B, CBR4, CALD1, CCNA2, APOD, DDX17, S100A4, FAM216A, PDK4, BUB1, CD59

Set: BRD-K88510285_B675700.cdx_A375_24.0_h_0.04_um
